# BA-55-OU30_0.1uM

Organism: Homo sapiens
Source: Harmonizome dataset NIBR DRUG-seq U2OS MoA Box Gene Expression Profiles
Set type: drug perturbation
Association: gene-drug perturbation associations by differential expression of gene following drug perturbation
Measurement: gene expression by RNA-seq

Dose=0.1uM, 6-[(1E,3E,5E,7E)-8-[(2R,3S,4S,5S)-3,4-Dihydroxy-2,4,5-trimethyloxolan-2-yl]-7-methylocta-1,3,5,7-tetraenyl]-4-methoxy-5-methylpyran-2-one, Inhibitor of mitochondrial ATPase targeting ATP5F1B (Novartis, 12303281)

Increased expression (1):
TIMP1

Link: https://pubchem.ncbi.nlm.nih.gov/compound/12303281
